# LJP008 HA1E 24H-GSK-461364-1.11

Organism: Homo sapiens
Source: Enrichr library LINCS L1000 Chem Pert
Set type: genes differentially expressed after treatment with a drug or compound
Resource: https://clue.io/

Up-regulated or higher (69):
CLC PTGS1 BPHL TIMP3 NELL2 GZMA HOXB7 STK17A PRKCQ TOB1 LEF1 HOXC6 TARP FAM171A1 CST7 CHST11 AUTS2 CD8A KLRB1 CD3D TCL1A TRD STEAP1 NAT1 ABAT
PRKAR2B CXCR4 ADGRG2 NRIP1 ABCG1 HOXB2 DDX10 CLDN3 RCBTB2 TRBC1 COCH WDTC1 MPPED2 KLHDC10 PCK1 BCL11B PDXDC1 CD3G CLEC2B HMGCS2 SLC26A2 IL7R TBC1D4 ZDHHC11 TRAC
REEP5 PRF1 MOB4 SERINC5 ALDH1A3 TGFBR2 LPXN AURKA AKAP8L TBC1D8 USP7 SCGB2A1 CDH17 SNAI2 SERPINA5 RBP4 GLG1 CD2 LYPD1

Down-regulated or lower (90):
- FRY (FRY microtubule binding protein)
- AQP1 (aquaporin 1 (Colton blood group))
- S100A8 (S100 calcium binding protein A8)
- LUM (lumican)
- SOX4 (SRY-box transcription factor 4)
- SFN (stratifin)
- MCM5 (minichromosome maintenance complex component 5)
- C1S (complement C1s)
- CRYAB (crystallin alpha B)
- NME4 (NME/NM23 nucleoside diphosphate kinase 4)
- NPDC1 (neural proliferation, differentiation and control 1)
- LDLR (low density lipoprotein receptor)
- TCIM (transcriptional and immune response regulator)
- SIK1 (salt inducible kinase 1)
- NTRK2 (neurotrophic receptor tyrosine kinase 2)
- PPIC (peptidylprolyl isomerase C)
- TUBB (tubulin beta class I)
- NAMPT (nicotinamide phosphoribosyltransferase)
- ENO2 (enolase 2)
- NFKBIA (NFKB inhibitor alpha)
- IL6 (interleukin 6)
- IFITM1 (interferon induced transmembrane protein 1)
- SPAG4 (sperm associated antigen 4)
- GOLGA8A (golgin A8 family member A)
- P4HA2 (prolyl 4-hydroxylase subunit alpha 2)
- SCD (stearoyl-CoA desaturase)
- HILPDA (hypoxia inducible lipid droplet associated)
- DEPP1 (DEPP autophagy regulator 1)
- KRT19 (keratin 19)
- NPEPL1 (aminopeptidase like 1)
- GADD45B (growth arrest and DNA damage inducible beta)
- ANOS1 (anosmin 1)
- CYB5A (cytochrome b5 type A)
- KLF11 (KLF transcription factor 11)
- LY6E (lymphocyte antigen 6 family member E)
- BAALC (BAALC binder of MAP3K1 and KLF4)
- KRT6B (keratin 6B)
- NREP (neuronal regeneration related protein)
- GOLGA8B (golgin A8 family member B)
- COPS7A (COP9 signalosome subunit 7A)
- INSIG1 (insulin induced gene 1)
- MSMO1 (methylsterol monooxygenase 1)
- DUSP5 (dual specificity phosphatase 5)
- HLA-B (major histocompatibility complex, class I, B)
- PCSK1 (proprotein convertase subtilisin/kexin type 1)
- IGFBP5 (insulin like growth factor binding protein 5)
- NEFM (neurofilament medium chain)
- STC1 (stanniocalcin 1)
- DCLK1 (doublecortin like kinase 1)
- HMGCS1 (3-hydroxy-3-methylglutaryl-CoA synthase 1)
- CDCA4 (cell division cycle associated 4)
- VCL (vinculin)
- KLF6 (KLF transcription factor 6)
- GSTM3 (glutathione S-transferase mu 3)
- S100A9 (S100 calcium binding protein A9)
- XPO7 (exportin 7)
- ASCL1 (achaete-scute family bHLH transcription factor 1)
- LIMCH1 (LIM and calponin homology domains 1)
- SYBU (syntabulin)
- LGALS3 (galectin 3)
- COXFA4L2 (cytochrome c oxidase hypoxia associated subunit FA4L2)
- NKX2-1 (NK2 homeobox 1)
- DDX3Y (DEAD-box helicase 3 Y-linked)
- DRAM1 (DNA damage regulated autophagy modulator 1)
- SH3YL1 (SH3 and SYLF domain containing 1)
- CBR3 (carbonyl reductase 3)
- MMP7 (matrix metallopeptidase 7)
- CDC25B (cell division cycle 25B)
- UCP2 (uncoupling protein 2)
- TACSTD2 (tumor associated calcium signal transducer 2)
- SDC4 (syndecan 4)
- ATF3 (activating transcription factor 3)
- TMEM45A (transmembrane protein 45A)
- GPNMB (glycoprotein nmb)
- AKR7A2 (aldo-keto reductase family 7 member A2)
- LPCAT1 (lysophosphatidylcholine acyltransferase 1)
- KRT8 (keratin 8)
- NR1H2 (nuclear receptor subfamily 1 group H member 2)
- CKB (creatine kinase B)
- MAFF (MAF bZIP transcription factor F)
- ATP1B1 (ATPase Na+/K+ transporting subunit beta 1)
- LMCD1 (LIM and cysteine rich domains 1)
- TFRC (transferrin receptor)
- RBPMS (RNA binding protein, mRNA processing factor)
- SLCO4A1 (solute carrier organic anion transporter family member 4A1)
- GLUL (glutamate-ammonia ligase)
- MAN1A1 (mannosidase alpha class 1A member 1)
- ME3 (malic enzyme 3)
- MME (membrane metalloendopeptidase)
- FOSL2 (FOS like 2, AP-1 transcription factor subunit)
